BRD-K06765193_(E)-2-(1H-Benzoimidazol-2-yl)-3-(5-nitro-furan-2-yl)-acrylonitrile BRD-K06765193_VCAP_6.0_h_10.0_um
Homo sapiens, Harmonizome dataset LINCS L1000 CMAP Signatures of Differentially Expressed Genes for Small Molecules

Set type: small molecule perturbation
Association: gene-small molecule associations by differential expression of gene following small molecule perturbation
Measurement: gene expression by L1000 assay

Increased expression (41):
ME1, CD163, PTX3, PLIN2, CBR3, OSER1, SERPINH1, MAFB, UGDH, NEAT1, PIR, MSMO1, HSPH1, PSMD2, CEBPB, NRIP1, SQSTM1, HMGCS1, NRCAM, TXNRD1, 1060P11.3, HTATIP2, DDIT4, HSPA2, TALDO1,
GCLM, DNAJB1, INSIG1, IL1R2, HMOX1, ADM, IER5, NQO1, HSPA1A, JMJD6, TUBB2A, TKT, GLUL, HSPA6, CSRP1, SLC7A11

Decreased expression (14):
- ALDH1A2 (aldehyde dehydrogenase 1 family member A2)
- ALDH1A3 (aldehyde dehydrogenase 1 family member A3)
- APOD (apolipoprotein D)
- B3GNT1
- CNPY3 (canopy FGF signaling regulator 3)
- CTSH (cathepsin H)
- ENPP2 (ectonucleotide pyrophosphatase/phosphodiesterase 2)
- IGF1R (insulin like growth factor 1 receptor)
- ITPR1 (inositol 1,4,5-trisphosphate receptor type 1)
- MLPH (melanophilin)
- MYC (MYC proto-oncogene, bHLH transcription factor)
- SOX4 (SRY-box transcription factor 4)
- SVIL (supervillin)
- TGFBR2 (transforming growth factor beta receptor 2)
